FOXO1_KO_GSE46025_480_mouse_CD8 T cells
Mus musculus (genes given as human orthologs), Harmonizome dataset GEO Signatures of Differentially Expressed Genes for Gene Perturbations

Study: GSE46025
Link: http://www.ncbi.nlm.nih.gov/geo/query/acc.cgi?acc=GSE46025
Set type: gene perturbation
Association: gene-gene associations by differential expression of gene A following perturbation of gene B
Measurement: gene expression by microarray

Increased expression (220):
MOB4, TSPAN6, DYDC1, MYT1, SLC16A5, ID4, H2AC15, F10, SOAT2, RNF144A, UBE2S, CDKN1B, HIGD2A, KASH5, GSDMD, MDM4, CISH, IL21R, RAB34, ANXA5, CYB5R5, PLA2G12B, PCNX3, FUT1, SEC16A,
SORBS3, XCL1, ENTPD4, KLHL31, HEXA, TBC1D2, TUBB4A, PERP, MAP2K6, SCYL3, P2RY1, RGS1, SLC15A2, SLC38A8, FGFR3, KHDRBS2, ABCF1, IL2RA, DHRS7C, WFDC8, CNKSR1, TAOK2, AXIN2, ANXA1, USP1,
TBP, TRIB1, FAM120A, COL10A1, TMEM70, KCNN4, S100A6, AIM2, MYH7, HIC1, MEIOB, SH3YL1, KAZN, STMN2, STOX1, ABCB9, GGT1, GATA6, PEX3, PHYHIP, OAS3, ZNF423, AMZ1, ILK, DAPK2,
CACNA1A, PLK2, IL17RE, TNFRSF9, POC5, NCKAP1L, NDUFS8, PARM1, ADGRG1, LGALS3, PCCB, RGS22, RNF126, KLF8, BMP6, S1PR5, EYA2, CD226, BACE1, RUFY1, CRYBG2, SDHAF2, SRBD1, KCNH6, PLP2,
IL22, SLC52A3, HPCA, ANKS3, STX2, KIFAP3, RFTN1, CD38, NIPSNAP2, PRDX1, TNFRSF8, MBOAT1, ADAMTS4, HDC, APEX2, NME5, MUC20, IGSF11, S100G, ZNF559-ZNF177, ZNF250, ARMC7, GDPD2, APLN, MYH13,
PLCD1, NR1D2, GUCY1A2, BTC, CD160, CILK1, GPR35, HYCC1, ICAM1, CNTN3, CMKLR1, ABHD12B, NMNAT2, ARPC2, IL7, TRIM9, GAS7, NIBAN2, LMO2, PLXNC1, TANGO2, ALKBH5, NDRG1, SAMD3, PLXDC1,
FMO1, UBE2R2, GAS1, CRMP1, SIT1, P2RY13, L1CAM, CYP11A1, TYW1, SLC24A3, SPOCK3, ITGAD, NSMCE3, ZBTB42, TAS2R31, TNFSF14, SEMA7A, LRRN2, RNASE2, HDHD5, FASLG, CTTNBP2, TNFRSF13C, MRGPRE, KLF10,
GLRX, ACSF3, LIMD1, SNAI3, ARHGAP29, FGR, MUCL3, DNAH2, IL1RN, NRARP, KIF3A, B3GALT1, ESYT3, DDIT4, CEP170B, TAPBPL, CD99L2, HENMT1, KISS1R, MRPL51, RASGEF1A, KLRB1, IMMP2L, LINGO4, CRISP2,
LMBR1L, CHRNE, ITPK1, PPIH, MUC13, LILRB4, VPS13C, PHYHD1, CYP51A1, HAVCR2, SNED1, KLF12, INO80C, ADRA1B, IFIT3, CD72, HDX, CD68, ELL2, ZNF512

Decreased expression (256):
ACBD7, ACOT7, ACP3, ADAMTS15, ADCY8, ADK, AKAP8L, ANAPC16, ANKRD26, ANKS6, APAF1, ARHGDIA, ARHGEF12, ARID3B, ARID5A, AS3MT, ASAH2, ASPM, BCL2, BCL2L11, BDKRB2, BTLA, BUB1, CAMK2D, CAND2,
CAPN8, CCR7, CD55, CD5L, CD63, CD80, CD9, CDC25B, CDH17, CDH2, CENPF, CEP170, CERK, CHTF8, CITED2, CLDN20, CLK2, CNRIP1, CNTNAP2, CNTNAP4, COL27A1, COMMD4, CPSF4L, CRACR2B, CSF2,
CTBP1, CTLA4, CTSE, CXCR4, CXCR6, CYRIA, DAPL1, DCBLD1, DDX17, DDX24, DDX28, DGKH, DISP2, DNTT, DUS2, EHD4, ELMO1, ELOVL6, EMP1, ENC1, EPYC, ERC1, ESCO2, ESRRG, EVL,
FAM124B, FBXL7, FCER2, FCGR2B, FCMR, FDXR, FHAD1, FOLR2, FOXO1, GAB1, GABARAP, GALNT3, GEM, GEMIN4, GJB5, GNA15, GORAB, GPM6B, GPR155, GPR183, GPRIN3, GPX8, GRB14, GTF2A1L, HLA-DOB,
HLCS, HOXA5, HS3ST3B1, ICOS, IER3, IFFO1, IL15, IL18, IL33R, IL6ST, IL7R, INTS2, IRAK3, ITGA2, ITGA6, ITGB3, KBTBD6, KCNJ8, KLHL6, KLK7, KLRD1, LEF1, LHFPL5, LOC100129361, LVRN,
LYPD6B, LYSMD2, MAML3, MARF1, MASTL, MDK, MGST2, MOGAT1, MS4A6A, MSMB, MSR1, N4BP2, NANP, NRP1, NSG2, NT5E, OPN1SW, OR2A5, OR51I2, P2RY14, PARP12, PCID2, PDE2A, PDE7A, PDE8A,
PDGFRA, PELI1, PHF13, PIK3C3, PIK3R2, PIK3R5, PIM2, PKP4, PLEKHA7, PLS1, POU1F1, PPA1, PPIC, PPIL2, PPY, PRRG4, PSPN, RASL11A, RET, RFLNB, RGS10, RHO, RPS17, RPS27A, RRAS2,
RSU1, RYK, SCD, SDHAF1, SEC22C, SEC31A, SELL, SEMA5B, SERP2, SERPINA9, SESN1, SH2D1B, SH3BP5, SLAMF6, SLC12A3, SLC15A3, SLC20A1, SLC25A11, SLC25A33, SLC25A46, SLC2A1, SLC35A1, SLC4A7, SLC6A20, SMARCAD1,
SMARCD1, SMCHD1, SNTB1, SPAG1, SPRED1, ST6GALNAC3, STARD10, STK33, STK40, STX19, SYPL1, SYTL2, TCF4, TENT5C, TFRC, TIE1, TLCD1, TMEM243, TMPRSS13, TMPRSS2, TNFRSF25, TOB1, TOMM20, TP53INP1, TPM3,
TRAPPC6B, TRAT1, TRIB2, TRIM11, TRPC1, TSPAN3, TSPAN33, TSSC4, TTC39C, TTLL12, TTYH3, UBASH3B, UBE2QL1, UBR1, USP3, UST, VCAM1, VIPR1, VOPP1, WDFY1, WDR12, WFIKKN2, XDH, XRCC1, ZAN,
ZAP70, ZBTB21, ZBTB40, ZFYVE26, ZNF318, ZNF697
